Organism: Mus musculus
Source: Enrichr library RNAseq Automatic GEO Signatures Mouse
Set type: genes differentially expressed between conditions of a GEO RNA-seq study

Up-regulated or higher (250):
1700025G04Rik, 1700029F12Rik, 2210418O10Rik, 4921513D11RIK, 4921524J17Rik, A930033H14Rik, Abca9, Abcc9, Adamts5, Adgb, Ahr, Akr1c20, Akr1d1, Akt3, Ank3, Ankrd12, Anks4b, Ap3m2, Apol7a, Arap2, Atg4a, Atrx, Bmp10, Bmp5, Brca1,
Brinp2, Btbd16, C1qtnf7, Capn6, Casp12, Cavin2, Ccdc174, Ccdc68, Ccdc88a, Cd46, Cdc42ep3, Cep162, Cep95, Cfap77, Chd1, Chd2, Ckap5, Cpsf6, Creb1, Cstf3, Cxcl13, Cyfip2, Cyp2c55, Cyp3a11, Cyp7a1,
Dcbld2, Ddr2, Ddx3y, Dennd5b, Dmxl2, Dnajb4, Edrf1, Efemp1, Egfem1, Emb, Epha3, Epha4, Ereg, Exph5, Fam107b, Fam111a, Fam133b, Fam135a, Fam169b, Fam221b, Fbxo30, Fhl1, Filip1l, Flrt2, Fmo4,
Fmo5, Fnbp1l, Foxn2, Ftsj3, Fubp1, Gcnt2, Gm10033, Gm12346, Gm13574, Gm14296, Gm14326, Gm14399, Gm14443, Gm14584, Gm16044, Gm18290, Gm3973, Gm4631, Gm6649, Gm6710, Gm7463, Gm8141, Gm9174, Gm9493, GM9747,
Gm9877, Gm9978, Gramd1c, Gsap, Gucy1a1, Gucy1a2, Gucy1b1, Gzmb, H2bc21, H3c14, Hnrnph1, Hpgd, Hsd3b3, Hsf2, Hyls1, Ifi208, Ifit3, Ifit3b, Ighg2b, Ighg2c, Ighv3-6, Iglc1, Iglc2, Ikzf2, Ing3,
Inpp5f, Rif1, Ints6, Itga1, Itga8, Itgbl1, Jmjd1c, Kansl1l, Kdm5d, Kif14, Klhl11, Krit1, Lin7c, Lmo7, Luc7l, Luc7l3, Luzp1, Lyrm7, Macir, Mamdc2, Map2k6, Matr3, Mkln1, Mmp2, Morc3,
Naa16, Nampt, Napb, Nbeal1, Ndel1, Nfe2l2, Nfkbiz, Noct, Nr1h4, Nsd1, Ogt, Omd, P4ha1, Pan3, Pcdh18, Pcdh9, Pcf11, Pde3a, Phactr2, Phf11d, Phip, Plcb1, Plcb4, Plcl1, Plod2,
Pms1, Postn, Ppat, Ppil4, Ppp1r3b, Ppp4r4, Prex2, Prkg1, Prokr1, Prpf4b, Rapgef5, Rarb, Rbm12b1, Rbm12b2, Rbm25, Rbm5, Rbm6, Rnf168, Rnf32, Robo2, RP23-457I3.2, Rpl17-ps9, Rsbn1l, Rsrc2, Serpinb6b,
Slc25a36, Slco1a4, Slf2, Slfn5, Slfn8, Smim33, Snapc3, Snw1, St7l, Swt1, Sytl2, Tc2n, Thbs2, Timd2, Tlr4, Tmem47, Tnc, Tnfrsf26, Tppp, Trpm7, Ttll7, Ugt1a7c, Usp53, Utp14b, Vps13a,
Vsx2, Vxn, Wdr3, Wdr97, Zbtb33, Zbtb35, Zc3h8, Zcchc7, Zcwpw1, Zfp280d, Zfp322a, Zfp354a, Zfp354b, Zfp456, Zfp458, Zfp597, Zfp638, Zfp790, Zfp942, Zfp950, Zfp965, Zfx, Zmym2, Zrsr2-ps1, Zzz3

Down-regulated or lower (249):
Arhgef10l, Trp53, Ifngr2, Dsp, Trp53i13, Pias3, Ypel3, Lfng, Gm7902, Tmem120a, Pigt, Grina, Ctdsp2, Rfx4, Cited2, Atox1, Tmc8, Abcb6, Retreg2, Cyp46a1, Cyp8b1, Cnnm3, Adck5, H6pd, Sec24d,
Atosb, Irf2bpl, Mapk15, Slc6a9, Mb21d2, Spry4, Ap2a2, Clpb, Cradd, Sugp1, Sema4b, Gm16470, Uaca, Lcat, Tspan7, Gja4, Pi4k2a, Tmem254, Pdcd4, Alkbh7, Slc45a4, Lrp10, Abhd17c, Sema6b, Map7d1,
Lamb3, AI837181, Castor1, Selenom, Zfp414, Klhdc8a, Guk1, Ubqln4, Acot1, Gaa, Pnpla2, 2010109A12Rik, Comt, Creld1, Dusp1, Zfp775, Mafb, Sema4a, Abi3, Sigmar1, Scamp2, Glrx5, Gm12715, Wfs1, Derl3,
Nfil3, Slc20a2, Clstn3, Reep6, Stx6, Anpep, Csk, Arid3a, Desi1, Stk11ip, Cidec, Rhbdl1, Rbpms2, Slc17a5, Anxa11, Pgap6, Hsd17b12, Chst12, Zdhhc12, Slc35a2, Impa2, Tmub2, Ptprt, Zfp36, Dct,
Kctd15, Tnfaip2, Wbp11, Cmip, Pim1, Rsph3a, Maf1, Tmbim6, Brat1, Ndufb11, Lrrc24, Derl1, Cblc, Hmg20b, Ufsp1, Wipi1, Fam131c, Ehhadh, Ctbp1, Prkcz, Nectin2, Ngfr, Plin5, Cd37, Rnpepl1,
Slc35e4, Furin, Ccnd3, Slc22a5, Atp5f1e, Cnnm2, Rfng, Ldhd, Slc49a4, Cln8, Sac3d1, Pitpnm1, Creld2, Tmem248, Sun2, Tmem192, H2aj, Ubl7, Irs2, Kdg4-ps2, Acot8, Rps12-ps3, Mgat1, Dyrk1b, Timm50,
Psap, Slc52a2, Fam25a, Ranbp10, Slc22a21, Hps4, Slc25a33, Id2, Nr0b2, Sdf2l1, Litaf, Slc30a3, Copz1, Fbxl15, Peli2, Gns, Slc25a30, Slc25a22, Irak1, Acd, Slc25a47, Noc4l, Etv5, Cst3, Pxmp4,
Slc27a4, Napa, Abhd4, Rsph9, Whrn, Mthfr, Tchh, Sf3b4, Chlsn, Mydgf, Cox19, Mxd4, Pdk2, TMEM28, Grn, Syt3, Prr13, Arpc4, Poldip2, Syvn1, Fzd6, Tspan33, Sidt2, Fam234a, Dennd3,
H2az1, Slc35a4, Faah, Hps1, Enkd1, 1700003E16Rik, Atp6v0c, Cda, H3f3b, Wbp2, Cyp4f17, Rplp1, Phospho1, Npas2, Nans, Mgat4b, Mapkapk2, Zfpl1, Txn1, Gna12, Pld6, Fhip1a, Ctif, Jade2, Map1lc3a,
Atf5, Top3a, Cideb, Slc45a3, Sel1l, Ctdnep1, AC245272.1, Qpctl, AU040320, Tmt1b, Dap, Gtf3c2, Coq4, Surf4, Gpr146, Dyrk2, Fbxw4, Cmtm6, Il17ra, Tiam2, Dennd2b, Sox12, Adissp, Rab11b

Gene list: Maf1 Supports Futile Cycling GSE104496 1
Study: GSE104496
